CRCGN016_MCF10A.TP53.M_24H:C09
Homo sapiens, Harmonizome dataset Carcinogenome Chemical Perturbation Carcinogenicity Signatures

cw-051 perturbation at 24 h in MCF10A.TP53.M (Carcinogenome)

Set type: small molecule perturbation
Association: gene-small molecule perturbation associations by differential expression of gene following small molecule perturbation
Measurement: gene expression by L1000 assay

Increased expression (15):
TXNRD1, AARS1, TLR4, TOMM34, MICALL1, BTK, CHMP6, HMOX1, GRB10, TBX2, TCEA2, FHL2, MTHFD2, PCK2, EIF4EBP1

Decreased expression (17):
- SGK1 (serum/glucocorticoid regulated kinase 1)
- SYNE2 (spectrin repeat containing nuclear envelope protein 2)
- HSPA1A (heat shock protein family A (Hsp70) member 1A)
- FIS1 (fission, mitochondrial 1)
- PSMB8 (proteasome 20S subunit beta 8)
- S100A4 (S100 calcium binding protein A4)
- HSPA8 (heat shock protein family A (Hsp70) member 8)
- PRR15L (proline rich 15 like)
- ADRB2 (adrenoceptor beta 2)
- KRT14 (keratin 14)
- HMGCR (3-hydroxy-3-methylglutaryl-CoA reductase)
- GADD45B (growth arrest and DNA damage inducible beta)
- HMGCS1 (3-hydroxy-3-methylglutaryl-CoA synthase 1)
- MSMO1 (methylsterol monooxygenase 1)
- ST6GALNAC2 (ST6 N-acetylgalactosaminide alpha-2,6-sialyltransferase 2)
- CAPN1 (calpain 1)
- CORO1A (coronin 1A)
